hesperetin-1531
Homo sapiens, Harmonizome dataset CMAP Signatures of Differentially Expressed Genes for Small Molecules

Set type: small molecule perturbation
Association: gene-small molecule associations by differential expression of gene following small molecule perturbation
Measurement: gene expression by microarray

Increased expression (98):
- ADAM8 (ADAM metallopeptidase domain 8)
- ADPRM (ADP-ribose/CDP-alcohol diphosphatase, manganese dependent)
- ADTRP (androgen dependent TFPI regulating protein)
- AGAP2 (ArfGAP with GTPase domain, ankyrin repeat and PH domain 2)
- AIM2 (absent in melanoma 2)
- AK1 (adenylate kinase 1)
- ALOX5AP (arachidonate 5-lipoxygenase activating protein)
- AMT (aminomethyltransferase)
- ARHGEF17 (Rho guanine nucleotide exchange factor 17)
- ARHGEF2 (Rho/Rac guanine nucleotide exchange factor 2)
- ASAP1-IT1 (ASAP1 intronic transcript 1)
- ATP2B4 (ATPase plasma membrane Ca2+ transporting 4)
- BCAT1 (branched chain amino acid transaminase 1)
- CACNA2D2 (calcium voltage-gated channel auxiliary subunit alpha2delta 2)
- CCR9 (C-C motif chemokine receptor 9)
- CDC25A (cell division cycle 25A)
- CDKN1C (cyclin dependent kinase inhibitor 1C)
- CENPO (centromere protein O)
- CHRM3 (cholinergic receptor muscarinic 3)
- CLSPN (claspin)
- COL17A1 (collagen type XVII alpha 1 chain)
- CRMP1 (collapsin response mediator protein 1)
- CROCC (ciliary rootlet coiled-coil, rootletin)
- CYP17A1 (cytochrome P450 family 17 subfamily A member 1)
- CYP26B1 (cytochrome P450 family 26 subfamily B member 1)
- CYP2C9 (cytochrome P450 family 2 subfamily C member 9)
- DCAF4 (DDB1 and CUL4 associated factor 4)
- DHRS12 (dehydrogenase/reductase 12)
- DMTN (dematin actin binding protein)
- DNAJC4 (DnaJ heat shock protein family (Hsp40) member C4)
- ECE1 (endothelin converting enzyme 1)
- EFNB3 (ephrin B3)
- ELOVL5 (ELOVL fatty acid elongase 5)
- EPS8L1 (EPS8 signaling adaptor L1)
- EPX (eosinophil peroxidase)
- FBXO2 (F-box protein 2)
- FKBP15 (FKBP prolyl isomerase family member 15)
- FLI1 (Fli-1 proto-oncogene, ETS transcription factor)
- FLOT1 (flotillin 1)
- FST (follistatin)
- GJA8 (gap junction protein alpha 8)
- HCFC1 (host cell factor C1)
- HOXC8 (homeobox C8)
- IFNAR1 (interferon alpha and beta receptor subunit 1)
- IGFBP3 (insulin like growth factor binding protein 3)
- IKBKB (inhibitor of nuclear factor kappa B kinase subunit beta)
- IL20RA (interleukin 20 receptor subunit alpha)
- IL6ST (interleukin 6 cytokine family signal transducer)
- ISG20 (interferon stimulated exonuclease gene 20)
- JAK2 (Janus kinase 2)
- JUN (Jun proto-oncogene, AP-1 transcription factor subunit)
- KCNN1 (potassium calcium-activated channel subfamily N member 1)
- KLF3 (KLF transcription factor 3)
- KPTN (kaptin, actin binding protein)
- LPXN (leupaxin)
- LRP5L (LDL receptor related protein 5 like (pseudogene))
- MAGEA1 (MAGE family member A1)
- MARK4 (microtubule affinity regulating kinase 4)
- MFAP3L (microfibril associated protein 3 like)
- MSL3 (MSL complex subunit 3)
- MST1 (macrophage stimulating 1)
- MTA1 (metastasis associated 1)
- NFKBIL1 (NFKB inhibitor like 1)
- NR6A1 (nuclear receptor subfamily 6 group A member 1)
- OR3A3 (olfactory receptor family 3 subfamily A member 3)
- PAIP2B (poly(A) binding protein interacting protein 2B)
- PCDHB13 (protocadherin beta 13)
- PHLDA1 (pleckstrin homology like domain family A member 1)
- PIGQ (phosphatidylinositol glycan anchor biosynthesis class Q)
- PIK3IP1 (phosphoinositide-3-kinase interacting protein 1)
- PIM2 (Pim-2 proto-oncogene, serine/threonine kinase)
- PPP2R3B (protein phosphatase 2 regulatory subunit B''beta)
- PTGER3 (prostaglandin E receptor 3)
- PTGS1 (prostaglandin-endoperoxide synthase 1)
- RBFOX1 (RNA binding fox-1 homolog 1)
- RGS14 (regulator of G protein signaling 14)
- RPL10 (ribosomal protein L10)
- SDHB (succinate dehydrogenase complex iron sulfur subunit B)
- SEC24D (SEC24 homolog D, COPII component)
- SLC1A4 (solute carrier family 1 member 4)
- SLC28A3 (solute carrier family 28 member 3)
- SP110 (SP110 nuclear body protein)
- SYNE1 (spectrin repeat containing nuclear envelope protein 1)
- TAOK2 (TAO kinase 2)
- TBX10 (T-box transcription factor 10)
- THSD4 (thrombospondin type 1 domain containing 4)
- TJAP1 (tight junction associated protein 1)
- TTC28 (tetratricopeptide repeat domain 28)
- USF2 (upstream transcription factor 2, c-fos interacting)
- VPS50 (VPS50 subunit of EARP/GARPII complex)
- YIPF2 (Yip1 domain family member 2)
- ZC2HC1C (zinc finger C2HC-type containing 1C)
- ZNF358 (zinc finger protein 358)
- ZNF551 (zinc finger protein 551)
- ZNF573 (zinc finger protein 573)
- ZNF750 (zinc finger protein 750)
- ZNF79 (zinc finger protein 79)
- ZNF862 (zinc finger protein 862)

Decreased expression (98):
- APBB3 (amyloid beta precursor protein binding family B member 3)
- APOLD1 (apolipoprotein L domain containing 1)
- ARC (activity regulated cytoskeleton associated protein)
- ARID4A (AT-rich interaction domain 4A)
- ASPSCR1 (ASPSCR1 tether for SLC2A4, UBX domain containing)
- B4GALT2 (beta-1,4-galactosyltransferase 2)
- C10orf88 (chromosome 10 open reading frame 88)
- C1orf159 (chromosome 1 open reading frame 159)
- CBX4 (chromobox 4)
- CDC42EP1 (CDC42 effector protein 1)
- CDK3 (cyclin dependent kinase 3)
- CFD (complement factor D)
- CHKB (choline kinase beta)
- CLCF1 (cardiotrophin like cytokine factor 1)
- CSPP1 (centrosome and spindle pole associated protein 1)
- CYP20A1 (cytochrome P450 family 20 subfamily A member 1)
- DHX35 (DEAH-box helicase 35)
- DNMT3A (DNA methyltransferase 3 alpha)
- EEF1AKMT3 (EEF1A lysine methyltransferase 3)
- ELOVL4 (ELOVL fatty acid elongase 4)
- EPHA2 (EPH receptor A2)
- EPPK1 (epiplakin 1)
- ETNK2 (ethanolamine kinase 2)
- FBXO46 (F-box protein 46)
- FGD1 (FYVE, RhoGEF and PH domain containing 1)
- FKBP10 (FKBP prolyl isomerase 10)
- GBP2 (guanylate binding protein 2)
- GNL3LP1 (G protein nucleolar 3 like pseudogene 1)
- GPC4 (glypican 4)
- GTPBP2 (GTP binding protein 2)
- GTPBP6 (GTP binding protein 6)
- H2AC14 (H2A clustered histone 14)
- HDAC5 (histone deacetylase 5)
- HOOK1 (hook microtubule tethering protein 1)
- HOXC10 (homeobox C10)
- IPO8 (importin 8)
- KCTD20 (potassium channel tetramerization domain containing 20)
- KLC2 (kinesin light chain 2)
- LIG4 (DNA ligase 4)
- LOC100287590
- LSM14B (LSM family member 14B)
- MAST3 (microtubule associated serine/threonine kinase 3)
- MBTD1 (mbt domain containing 1)
- MRPL52 (mitochondrial ribosomal protein L52)
- MTA2 (metastasis associated 1 family member 2)
- NDE1 (nudE neurodevelopment protein 1)
- NKRF (NFKB repressing factor)
- NPFFR1 (neuropeptide FF receptor 1)
- NRGN (neurogranin)
- NUS1P3 (NUS1 pseudogene 3)
- PDZRN3 (PDZ domain containing ring finger 3)
- PIP5K1C (phosphatidylinositol-4-phosphate 5-kinase type 1 gamma)
- PLCXD1 (phosphatidylinositol specific phospholipase C X domain containing 1)
- PODXL2 (podocalyxin like 2)
- PPIP5K1 (diphosphoinositol pentakisphosphate kinase 1)
- PRR14L (proline rich 14 like)
- RAB30 (RAB30, member RAS oncogene family)
- RBL1 (RB transcriptional corepressor like 1)
- RHBDF2 (rhomboid 5 homolog 2)
- RNF121 (ring finger protein 121)
- RNF2 (ring finger protein 2)
- RRP9 (ribosomal RNA processing 9, U3 small nucleolar RNA binding protein)
- SCUBE2 (signal peptide, CUB domain and EGF like domain containing 2)
- SDC3 (syndecan 3)
- SEMA4D (semaphorin 4D)
- SETD1A (SET domain containing 1A, histone lysine methyltransferase)
- SGTA (small glutamine rich tetratricopeptide repeat co-chaperone alpha)
- SH2B3 (SH2B adaptor protein 3)
- SLC12A9 (solute carrier family 12 member 9)
- SLC16A2 (solute carrier family 16 member 2)
- SLC25A23 (solute carrier family 25 member 23)
- SLC68A1 (solute carrier family 68 member 1)
- SMARCD3 (SWI/SNF related BAF chromatin remodeling complex subunit D3)
- SMPDL3B (sphingomyelin phosphodiesterase acid like 3B)
- SNAPC2 (small nuclear RNA activating complex polypeptide 2)
- SOX12 (SRY-box transcription factor 12)
- SPATA7 (spermatogenesis associated 7)
- SUV39H2 (SUV39H2 histone lysine methyltransferase)
- TAF13 (TATA-box binding protein associated factor 13)
- TFF2 (trefoil factor 2)
- THRAP3 (thyroid hormone receptor associated protein 3)
- TMC5 (transmembrane channel like 5)
- TNFRSF11A (TNF receptor superfamily member 11a)
- TOM1 (target of myb1 membrane trafficking protein)
- TPCN1 (two pore segment channel 1)
- TRAPPC14 (trafficking protein particle complex subunit 14)
- TRMT13 (tRNA methyltransferase 13)
- ULBP2 (UL16 binding protein 2)
- WDR62 (WD repeat domain 62)
- ZBTB48 (zinc finger and BTB domain containing 48)
- ZDHHC13 (zDHHC palmitoyltransferase 13)
- ZNF184 (zinc finger protein 184)
- ZNF250 (zinc finger protein 250)
- ZNF286A (zinc finger protein 286A)
- ZNF329 (zinc finger protein 329)
- ZNF492 (zinc finger protein 492)
- ZNF574 (zinc finger protein 574)
- ZNF76 (zinc finger protein 76)
